Organism: Homo sapiens
Source: Enrichr library LINCS L1000 Chem Pert
Set type: genes differentially expressed after treatment with a drug or compound
Resource: https://clue.io/

Up-regulated or higher (11):
CYCS, NOX1, IL13RA1, NFIB, HAVCR1, COPZ1, DTNA, RB1, NR0B2, NR0B1, ACAA2

Down-regulated or lower (13):
APOC4, ASGR2, ZNF862, F11R, ACTB, G6PC2, PGRMC1, CBX8, NMT1, ARMH3, HLA-DMA, SESN1, CRYGC

Gene list: CPC007 VCAP 6H-BRD-K66438357-10.0
